Organism: Homo sapiens
Source: Enrichr library L1000 Kinase and GPCR Perturbations
Set type: genes differentially expressed after knockdown, knockout, mutation or overexpression of the named gene
Resource: https://clue.io/

Up-regulated or higher (300):
A2M, ABHD14A, ABHD17A, ABHD6, ACRV1, ACSL3, ADAM30, ADARB2, ADRA2C, AFF3, AGTR2, AKAP4, ALMS1, AP4E1, AP5Z1, APOC3, AQP7, ASIC1, ATIC, ATP6V0A4, BAIAP2L2, BBS9, BIRC2, BZW2, C1QL1,
C3orf18, CACNA1G, CACTIN, CATSPERB, CATSPERG, CC2D1A, CCT6B, CD22, CD4, CDH7, CDK7, CDK9, CDY1, CEACAM6, CEP290, CEP41, CIAO1, CIRSR, CNPPD1, COQ8B, CPM, CPSF6, CPVL, CROCC, CRYBB1,
CRYBB3, CSTF2, CTAG2, CTAGE1, CYP11B2, CYP27A1, CYP4F12, CYP7A1, DCAF15, DGCR11, DHRS7, DMPK, DNAJC4, DNM2, DOP1B, DUSP9, DUX4L8, DVL2, EBLN2, EEF1G, EHMT1, ELL, ELSPBP1, EPB41L4A, ESS2,
EWSR1, FABP3, FAM13C, FAM204A, FAM224A, FARS2, FBLN2, FCF1, FERRY3, FGF22, G3BP1, G6PC2, GABRB2, GDAP2, GFER, GLRA2, GML, GNAT1, GNB1L, GNL2, GP5, GPR162, GTF2E2, H2AC4, H4C6,
HDLBP, HES1, HLA-DOB, HOMER2, HOXB5, HRH4, HS3ST3B1, HSD17B7, HTN1, IBA57, IL9R, ITGAX, ITGB3BP, JAK3, KCTD17, KIF25-AS1, KIR2DL1, KLHDC2, KLHL28, KNL1, KRT32, KRT33B, KRT38, LDHA, LETM1,
LILRA3, LIMA1, LINC00574, LINC00597, LOC100272228, LOC399904, LOC441601, LOC51145, LOC729164, LOC92249, LPIN1, LRPAP1, MAGEB3, MAGEB4, MAL, MAP2K5, MAPKAPK2, MC2R, MCF2L2, MED12, MFN1, MICAL3, MLL4, MLNR, MMP24,
MR1, MROH9, MRPS14, MSI1, MSRA, MTMR14, MTSS1, MUSK, MYO5A, MZF1, NCOA3, NELFA, NGDN, NOL10, NPC1, NUDT13, NUDT7, NXPH4, ODF1, OPCML, OPRL1, OR10C1, OR7A5, OR7C2, OR7E156P,
PBRM1, PCDHGA1, PDCD2, PDCD4, PDE7B, PDX1, PFKFB1, PGK2, PHACTR1, PIWIL1, PLAAT1, PLEKHA1, PLEKHA2, PNMA3, POFUT2, POMT2, POU2F1, PPDPF, PRKCE, PRM2, PSMB1, PSMF1, PTPN18, PUM3, PURG,
QPRT, RABEP2, RABEPK, RABL6, RACK1, RAD52, RAP1GAP, RBM41, RBP4, RFNG, RFPL3S, RGS12, RING1, RMND5B, RNF123, RNF126, RPL13A, RPL18, RPL23A, RPL32, RPL39, RPL5, RPS12, RPS20, RPS23,
RPS27, RPS2P45, RREB1, RRP9, RXFP3, S100A11, SCYL3, SDK2, SEC23IP, SEMA6B, SEPTIN2, SERPINA3, SIGLEC8, SIX1, SLC22A17, SLC25A1, SLC25A10, SLC2A8, SLC30A1, SLC35E1, SLC41A3, SMR3B, SOCS1, SPACA1, SPO11,
SSX3, ST6GAL1, STXBP5L, TAF9B, TAOK3, TBP, TCL6, TCP11, THOC6, THUMPD1, TMEM161A, TMEM33, TNFRSF4, TNK2, TNKS, TPT1P8, TRIP11, TRPC7, TRPV5, TSC22D3, TSEN2, TSR1, TTC21B, TTLL5, TTTY2,
TUBB6, TUBB7P, UBXN1, UGDH, UMPS, URB1, USB1, VAV1, VDAC1, VPS35L, VPS37C, VPS72, VPS9D1, WDR1, WIZ, WWOX, XAB2, XPNPEP2, YBX3, YLPM1, ZNF205-AS1, ZNF350, ZNF446, ZNF471, ZNF550

Down-regulated or lower (300):
CACNA1A PTPRG GHR MPHOSPH10 ZNF174 PPY2P EPHA1 RPL9 MRPL52 MAPKAPK5 TOPORS UBE2D3 MBD4 PITX3 PRX CSRP1 POR DONSON ZCCHC24 GPM6A YAF2 MIA2 CCNB1 PHF2 FFAR3
CANT1 IAPP MRPS16 RSU1 KPTN RER1 VSIG10 PDS5B DGCR8 JMJD6 ALPI BEST2 TAF7L ING2 E2F1 IFT52 EN2 CMPK1 SMARCA5 GPR37 KCNC3 FGF16 FDFT1 AGL MED8
CYP2C19 CFL1 SLAMF7 TPR PTPRS PEX2 SLC25A22 B3GALNT1 TOGARAM1 MAP3K7 APPBP2 FAM89B HACD3 MOBP MAN1A2 CYB561 NTRK3 SEMA4A ZKSCAN4 NRAS PART1 MISP EIF5 AVL9 SSR4
SLC8A1 RPS18 EFR3B DDR2 SERPINB8 ADGRF1 RBPJL MTHFD2 CHMP2B EIF2S3 CHRNB2 CHRNA5 ATF5 FOXRED2 FAM149B1 LBR KLHL22 ASB7 DLX6 MORF4L1 NBN RPS24 YWHAH DCK DOT1L
ZNF304 PLEK RIPPLY3 BAG1 SMG6 POPDC2 MKLN1 APC2 RPL3L PSMD5 HNRNPDL PHTF1 NCAPD3 SLC10A3 FGF12 CYP2R1 AGER CDC27 STX11 H3-3B PEAK1 ASPA FSTL3 CALM1 CBFB
UFSP2 KIFBP SNTB2 TTC33 DNAJA1 RFC3 ZBTB10 HNRNPH3 P2RY4 POLA1 PAPPA MCM6 LGALS13 MOCOS CPS1-IT1 KLHL11 GP2 PRORP MTHFD2L OR7E47P RPS10 CHRNA2 RPS4X STAG2 CSDE1
DNAJB12 ETV7 RAB5IF HTR1D CENPA NECTIN1 GABBR1 ACADSB MYEF2 ZC3HAV1 CETP NSL1 SCTR PRPF38B SRRM1 PLEKHH3 FAM163A EFCC1 RBMY2FP PSMD7 SHANK1 MOS LINC01963 TGM2 RAB17
GLRB MTO1 NR4A3 CTRL HTR1A FAM66D ANKRD1 STX17 LPO ACTB SUV39H1 MED17 NPPB PYGO1 PSMA1 ZBTB5 MATN1 PALS2 BLTP2 CDH20 FIRRM CTSC PCNA ARMCX4 SIM2
RAB40AL MFF NENF PIGA DLGAP1 SALL2 EXOSC2 MYOC ENOX2 TUBG2 CELA2A MCM4 GRM1 TALDO1 VCPIP1 KLK14 RMDN3 ZMYM1 PARVA DHX29 CARTPT CD36 ATXN7L1 NGRN DHX34
SPRYD7 SEPTIN11 ZNF771 CAVIN3 AIMP1 GRIN1 PRKG2 C11orf58 ZNF264 DRC8 MAIP1 SMYD3 SLC25A13 MRPL13 PPIG MGST3 CORO1C HAO1 FMR1 SPCS3 CDK11A MIP SLC7A2 GNB1 RALGAPA1
THEM6 CD48 FUBP1 SLC25A14 BCL2 SEMA3B DLEU1 UBE2V2 CNTNAP1 H2BC9 RAB1B MAP3K5 RNF138 ARCN1 KIF2A PPP1R8 CEMP1 TBC1D13 DLG2 FGF23 ELK1 PON1 ZNF623 TRAPPC3 BICRAL
COLEC10 NDRG4 GJB3 NOS3 IKZF5 IFIT2 COX7C ASPHD1 PARP8 SRSF10 RYR2 RETREG3 OTUD4 SAMM50 GOSR2 PLA2G12A EIF4G2 CDC23 IPPK EPM2A TBK1 CHAF1A GNPDA1 NDRG2 RAD54B

Gene list: P2RX4 knockdown 96h HT29
